Gene list: PDLIM5
Organism: Homo sapiens
Source: Harmonizome dataset CM4AI KOLF21J CRISPRi Gene Perturbation Atlas
Set type: gene perturbation
Association: gene-gene perturbation associations by differential expression of gene A following perturbation of gene B
Measurement: gene expression by RNA-seq
PDZ and LIM domain 5. This gene encodes a member of a family of proteins that possess a 100-amino acid PDZ domain at the N terminus and one to three LIM domains at the C-terminus. This family member functions as a scaffold protein that tethers protein kinases to the Z-disk in striated muscles. It is thought to function in cardiomyocyte expansion and in restraining postsynaptic growth of excitatory synapses. Alternative splicing of this gene results in multiple transcript variants. [provided by RefSeq, Jan 2012] (NCBI Entrez Gene Database, 10611)

Increased expression (238):
CCDC152, DDC, TMEM176B, BDKRB2, SLCO2B1, PLGLB2, CHRNA6, GJD2, TMEM100, ZNF843, FBXO47, LRRC73, CYP4A22, PRDM13, MYO7A, FMO2, DUSP13B, CIMAP1D, CFAP54, LOC390937, C2orf78, FNDC9, ITIH2, SERPINB8, ZNF703,
OR52H1, CELF3, RNF17, PLIN1, FOLR1, SKOR2, PKD1L3, UPK3B, C8orf48, LSM1, AZGP1, TNFSF15, GPR151, LRRC52, UCP3, DIO3, AVP, MPL, NMUR2, GJB1, THEMIS, KCNU1, EFNB2, PRDM1, CRYGN,
CRYGC, CRX, NFAM1, ASPA, TNFSF10, C3orf22, FLI1, MYOM3, C12orf71, SLC9C2, CRH, HSD3B2, FAM90A26, H3C6, MT3, ZAR1, RAX2, PNLIPRP3, MYH4, MGAT4D, EPCIP, H2AX, ACSL5, ALDOB, ELFN2,
DEFB108B, TERB2, CHCT1, JAML, DNAI4, CCN6, MYOCOS, STYXL2, BPNT2, TLE5, TMEM40, MYEOV, TMEM235, MEOX2, CD48, NXPE4, MAP1LC3C, GGT5, PRB2, COX7A1, SLC22A16, DMBX1, TFEC, PRRT4, IMPG2,
CSAG1, MSGN1, GDF7, GPR85, STARD6, FOXI3, KCNT1, C1QL3, GPR6, PMCH, FOXE3, SERPINB5, CLEC7A, CALR3, TBPL2, PIP, C7orf33, SYNGR4, TCF21, OTOP3, OR13A1, MAPK11, CSF3R, C9orf50, C5AR2,
RGN, PDCD2, NUTM2A, HP, TCOF1, IFITM5, VWA3A, VWA3B, MAB21L2, TREH, MS4A8, HKDC1, FAM177B, PDZRN4, SULT2A1, TBC1D10C, AQP6, SIAH3, SIRPG, CWH43, SPATA9, HLA-DQA1, SLC38A3, CTRB1, DDX53,
MGP, TAS2R43, GPRC5A, STOML3, IRX5, ADAM18, APOA5, LMX1B, EOMES, C22orf31, DBH, PITX2, GOLGA8Q, GALP, OR5A1, CCDC87, FGF6, HOXD13, OTP, DCSTAMP, DISP2, TMEM86B, LRRC31, FCAR, RGS8,
FSTL3, CHRM1, CD27, PTPN7, MYADML2, PGM5, KCNA2, SNTN, C1D, P2RX5, CNPPD1, PPIL6, SLC22A31, RAC2, CD7, CERCAM, ATP5MK, PIWIL3, IRF5, FGF16, ADGRA3, GMPPB, OPTN, FUZ, DBNDD1,
MTF1, CAMSAP1, CDKN1C, RPGR, PDCD11, PEDS1, IGSF23, ZHX3, SLC37A1, C21orf58, SDHA, ZBTB20, PIMREG, VPS35, ZNF438, RAB3GAP1, FAM110B, FASTKD4, SLC9B2, SYNGR1, ISCA1, STAMBP, FTL, CNBD2, C5orf15,
ENTREP2, MAN1A2, H3C11, ACYP1, CNOT3, ACADM, TMEM38B, GRPR, CIAPIN1, AEN, MAEA, CTBP2, TRPV1

Decreased expression (125):
KLF5, GPNMB, TBX6, ARHGEF6, TRPC6, FAM86B2, PDLIM5, MOGAT3, KCNB1, SYCE3, DRC5, FOXJ1, NPIPA2, ANXA1, MAPK8IP2, TRPM1, SLITRK3, SCN3B, EPPIN, NXPH4, SPINK1, CFAP157, DNAAF8, ZNF70, L2HGDH,
BBS10, SCYL1, CAPN11, EIF2D, TMPRSS11E, AIP, MLLT10, SLC6A1, PROKR1, LIPH, NPPC, ALOX15, TBC1D28, SLC25A35, CBX8, ZNF540, PTH2R, CXorf58, S100Z, RGS7, OR52N4, RPS8, CDK20, IFI35, RNFT2,
C2CD4D, ETNPPL, EBF1, IL17REL, ERICH6, KCNA7, MXRA8, NOS1, ZFC3H1, SKIDA1, ATF1, GRB10, GABRA5, P2RY11, HARBI1, FANCG, NADK, ELOVL1, H2AC20, NANOS1, AFAP1L1, ANXA3, NDUFAB1, SEMA4D, ZNF518A,
DAPK2, KRI1, GRM7, NR5A2, PFKM, EMB, CACNA1B, IBTK, WNT5A, CSNK2A1, GGH, PDXP, PYDC1, TMEM236, CHRNA9, CD63, HEXIM2, LAMC3, BACC1, SLC25A18, PIP5KL1, TMOD3, RAB23, FKBP3, FGF23,
PHC2, PCSK2, C6orf141, RHPN2, ORC5, H2AC21, RPL18, ETHE1, PPME1, COG1, MTG2, SUSD3, MAP4K2, VPS8, SLC25A32, SUV39H2, POFUT3, ACTMAP, WAC, COX5B, LRCH2, PTCH2, ACO1, H1-4, KCNC3
